CPC010 HCC515 6H-BRD-K65955264-10.0
Homo sapiens, Enrichr library LINCS L1000 Chem Pert

Set type: genes differentially expressed after treatment with a drug or compound
Resource: https://clue.io/

Up-regulated or higher (34):
ADCY2, ALDOB, ANXA7, AP2S1, ARHGAP35, ASRGL1, ATP11A, ATP5PO, C5, CA4, CBLL1, COCH, DBH, EPOR, EPS15, EPS8, FBLN1, FBXL6, GRID2, GYS1, HDAC6, HLF, LRRC15, MAIP1, MVB12B,
PMP22, SLC11A2, SLC27A3, TALDO1, TANC2, TBC1D31, TRIM13, ZNF839, ZZEF1

Down-regulated or lower (47):
- HLA-DRA (major histocompatibility complex, class II, DR alpha)
- CAD (carbamoyl-phosphate synthetase 2, aspartate transcarbamylase, and dihydroorotase)
- B3GALT2 (beta-1,3-galactosyltransferase 2)
- XBP1 (X-box binding protein 1)
- IGHM (immunoglobulin heavy constant mu)
- LHX2 (LIM homeobox 2)
- DSP (desmoplakin)
- CCHCR1 (coiled-coil alpha-helical rod protein 1)
- CDC40 (cell division cycle 40)
- SGF29 (SAGA complex associated factor 29)
- ADRA1A (adrenoceptor alpha 1A)
- AMZ2 (archaelysin family metallopeptidase 2)
- CBX8 (chromobox 8)
- IL13RA1 (interleukin 13 receptor subunit alpha 1)
- BICD2 (BICD cargo adaptor 2)
- AMDHD2 (amidohydrolase domain containing 2)
- ELK4 (ETS transcription factor ELK4)
- ACOX1 (acyl-CoA oxidase 1)
- TMEM230 (transmembrane protein 230)
- SEC63 (SEC63 protein translocation regulator)
- CAPRIN1 (cell cycle associated protein 1)
- DPY19L2P2 (DPY19L2 pseudogene 2)
- KIF22 (kinesin family member 22)
- RPA1 (replication protein A1)
- ARAP2 (ArfGAP with RhoGAP domain, ankyrin repeat and PH domain 2)
- CAPZA2 (capping actin protein of muscle Z-line subunit alpha 2)
- ENPP1 (ectonucleotide pyrophosphatase/phosphodiesterase 1)
- RBKS (ribokinase)
- MECP2 (methyl-CpG binding protein 2)
- IDUA (alpha-L-iduronidase)
- MPP3 (MAGUK p55 scaffold protein 3)
- APMAP (adipocyte plasma membrane associated protein)
- NPEPL1 (aminopeptidase like 1)
- ULK2 (unc-51 like autophagy activating kinase 2)
- CDC14B (cell division cycle 14B)
- CPNE6 (copine 6)
- AKTIP (AKT interacting protein)
- DNASE1L1 (deoxyribonuclease 1 like 1)
- REEP4 (receptor accessory protein 4)
- IL16 (interleukin 16)
- ARHGAP28 (Rho GTPase activating protein 28)
- CLDN18 (claudin 18)
- LMX1B (LIM homeobox transcription factor 1 beta)
- DCAF6 (DDB1 and CUL4 associated factor 6)
- ARMH3 (armadillo like helical domain containing 3)
- HEBP1 (heme binding protein 1)
- DNAI2 (dynein axonemal intermediate chain 2)
